VAX2 KO MOUSE GSE19626 CREEDSID GENE 2368 UP
Mus musculus (genes given as human orthologs), ChEA3 benchmark signatures

Content: genes that go up after a single transcription factor is knocked out, knocked down or overexpressed (GEO study)

Genes (247):
AGAP2 DLK1 MYOD1 MBD4 FOXD3 LCOR ZP2 RSPO2 STK35 OSTF1 TMEM45A TAC1 CALCB AGAP1 SORCS1 PTGIR SLF1 MYBL1 PDLIM3 PLXDC1 ARRB1 F11 SEC14L4 CLSTN2 CCN3
IFIH1 ZFPM2 IGFBP1 TGFBR2 SLC12A3 KCNA5 SLITRK1 LEP EMB GFI1 MAP3K7CL CDHR1 ABCB10 TNNI1 PLA2G7 RAD54L2 OTOF MMP17 ABCA2 DGCR8 MYL4 ISG15 TIFA SLC30A2 MPL
IFITM10 MATN2 SULT1B1 SLN ALPK3 EHHADH STARD13 PADI2 TNNC2 MEF2C SNHG11 TBX3 MEOX1 CCL22 DYSF P4HA2 N4BP2L1 FIBIN MYL1 SLC18A3 MYD88 CNBD2 SH3TC1 TMEM87A CASP14
TMEM120B ANO10 MYH7 DYNC1I1 KCNQ5 OLFML2B ITGB4 TGFB1I1 ZIM3 ACTN2 LPXN GALT FBN1 NRSN1 PFN3 ABI3BP ANKRA2 MYOZ2 FGF18 DDC CASQ2 LYPD3 CLEC1B LARP1B HINFP
ALDH1A2 OSGIN1 PRXL2C DMRT1 ATP2A1 ACTA2 LDB3 GATA1 RGS5 CPA2 GZMM TCFL5 PIWIL2 EVA1A WNT2 BNIP3 KRT84 F2RL2 ZNF112 DACH2 FBXO6 UPP1 HRH2 ALX3 BCAN
IL21R TNNT2 FGG ACTC1 EBF2 RASL10A AFF2 TNNT1 SPAG4 NIBAN1 RCAN2 ITIH3 F2RL1 SLCO1C1 UPK2 CNGB1 ADGRE1 MLXIPL CCRL2 LPAR4 ACTA1 PENK SOX21 PAX3 PEG10
DKK4 CRIP3 DEFB1 MYOG TLE2 MCM9 SERPINE1 TMEFF2 MIR155 SIX1 CGA EPHA4 ABHD12 TRIM17 RILPL2 SLC35C1 CDH15 AFMID CSRP3 ST8SIA2 FGF21 CYP26A1 TNC SMPX ITGB1BP2
JAG1 N4BP1 MYMK PRSS12 MUSTN1 NOXO1 SDR42E1 PCDHB16 NRK LST1 PXMP2 RPS19 GALC CHRNB1 FOXN1 ARHGEF3 HSPB2 CAV3 MASP2 PDK4 ANGPTL7 COLQ CPZ SLC2A8 IL5
GRIK1 GRP GRIA2 SASH3 ELN MYOT WT1 MYH3 CDH10 CD274 GJA3 DLEU2 PPBP PKDREJ TMEM263 GLRB FICD EDARADD MSC HOXC8 SLC14A1 IL38 ALPK2 PNPT1 CHRNA1
PTPN20 MYL11 TNNC1 JPH1 PTGER1 CDC50B TEX12 KCNE4 APIP MYBPH SMTN CORT NEFH MYF5 TACR3 APLN PCSK2 HACL1 GSTT2 TTN GPR83 RYR1
